Organism: Homo sapiens
Source: Harmonizome dataset NIBR DRUG-seq U2OS MoA Box Gene Expression Profiles
Set type: drug perturbation
Association: gene-drug perturbation associations by differential expression of gene following drug perturbation
Measurement: gene expression by RNA-seq

Increased expression (5):
COX7C, RPS28, NONO, KDM5B, KRT18

Gene set: BD-19-MD69_0.01uM
Dose=0.01uM, l-Isoleucine, CRHR1 agonist;Apoptosis Inhibitors;Branched Chain Amino Acid;Calcium Channels (Voltage-Gated) alpha2/delta Subunit Ligands targeting ACADSB, BCAT1, BCAT2, CACNA2D1, CRHR1, CACNA2D2, CACNA2D3, CACNA2D4 (Novartis, 6306)
Link: https://pubchem.ncbi.nlm.nih.gov/compound/6306
